3hr amphotericin B
Rattus norvegicus, Enrichr library TG GATES 2020

Set type: genes differentially expressed in rat or human cells and tissues after a compound
Resource: https://toxico.nibiohn.go.jp/english/

Genes (14):
- Scd (stearoyl-CoA desaturase)
- Esm1 (endothelial cell-specific molecule 1)
- Cyfip2 (cytoplasmic FMR1 interacting protein 2)
- Inhbe (inhibin subunit beta E)
- Fasn (fatty acid synthase)
- Per2 (period circadian regulator 2)
- Cyyr1 (cysteine and tyrosine rich 1)
- Cemip2 (cell migration inducing hyaluronidase 2)
- Pira2 (paired-Ig-like receptor A2)
- Idi1 (isopentenyl-diphosphate delta isomerase 1)
- Sephs2 (selenophosphate synthetase 2)
- Mtmr7 (myotubularin related protein 7)
- Kng2 (kininogen 2)
- Tom1l2 (target of myb1 like 2 membrane trafficking protein)
